Gene set: BRD-K25340465_OSI-930_PC3_24_h_10_um
Species: Homo sapiens
Database: Harmonizome dataset LINCS L1000 CMAP Signatures of Differentially Expressed Genes for Small Molecules
Set type: small molecule perturbation
Association: gene-small molecule associations by differential expression of gene following small molecule perturbation
Measurement: gene expression by L1000 assay

Increased expression (34):
CYB5A, FBN2, BST2, MMP7, DDIT4, CD59, IGHD, GRIA2, SEL1L3, CPB1, PHGDH, GAL, SKIC8, SORL1, TP53, SLC6A8, KRT19, MT1F, CTH, BEX1, 1060P11.3, ISG20, ENO2, SST, PDLIM2,
LPL, PAPSS2, BASP1, GADD45B, CCL20, PLAT, PCK2, TMEM45A, CRABP1

Decreased expression (35):
- ACTA2 (actin alpha 2, smooth muscle)
- ACTG2 (actin gamma 2, smooth muscle)
- ALOX5 (arachidonate 5-lipoxygenase)
- AMIGO2 (adhesion molecule with Ig like domain 2)
- ASPN (asporin)
- CRELD2 (CRELD disulfide isomerase 2)
- DPYD (dihydropyrimidine dehydrogenase)
- DPYSL2 (dihydropyrimidinase like 2)
- DUSP22 (dual specificity phosphatase 22)
- EFEMP1 (EGF-like fibulin extracellular matrix protein 1)
- EVI2A (ecotropic viral integration site 2A)
- FERMT2 (FERM domain containing kindlin 2)
- FNBP1L (formin binding protein 1 like)
- HSP90B1 (heat shock protein 90 beta family member 1)
- JAG1 (jagged canonical Notch ligand 1)
- KCTD12 (potassium channel tetramerization domain containing 12)
- LPAR6 (lysophosphatidic acid receptor 6)
- MAFB (MAF bZIP transcription factor B)
- MYH11 (myosin heavy chain 11)
- MYO5C (myosin VC)
- PAN2 (poly(A) specific ribonuclease subunit PAN2)
- PDGFC (platelet derived growth factor C)
- PLN (phospholamban)
- PPP3CA (protein phosphatase 3 catalytic subunit alpha)
- RCBTB2 (RCC1 and BTB domain containing protein 2)
- REEP5 (receptor accessory protein 5)
- RNH1 (ribonuclease/angiogenin inhibitor 1)
- SLC24A3 (solute carrier family 24 member 3)
- SLC35F2 (solute carrier family 35 member F2)
- ST18 (ST18 C2H2C-type zinc finger transcription factor)
- SULF1 (sulfatase 1)
- TBL1X (transducin beta like 1 X-linked)
- VCAN (versican)
- WASHC4 (WASH complex subunit 4)
- WNT5A (Wnt family member 5A)
